Storage lsds lsd available options, PMC5456334 (Table1)
Homo sapiens, Enrichr library Table Mining of CRISPR Studies

Study: PMC5456334
Set type: hits from tables of published CRISPR screens

Genes (11):
- GBA1 (glucosylceramidase beta 1)
- GNS (glucosamine (N-acetyl)-6-sulfatase)
- GAA (alpha glucosidase)
- SGSH (N-sulfoglucosamine sulfohydrolase)
- GNPTAB (N-acetylglucosamine-1-phosphate transferase subunits alpha and beta)
- IDUA (alpha-L-iduronidase)
- IDS (iduronate 2-sulfatase)
- HGSNAT (heparan-alpha-glucosaminide N-acetyltransferase)
- NAGLU (N-acetyl-alpha-glucosaminidase)
- ARSB (arylsulfatase B)
- SMPD1 (sphingomyelin phosphodiesterase 1)
